Organism: Homo sapiens
Source: Enrichr library L1000 Kinase and GPCR Perturbations
Set type: genes differentially expressed after knockdown, knockout, mutation or overexpression of the named gene
Resource: https://clue.io/

Up-regulated or higher (300):
AAK1, ABCA7, ACE2, ACHE, ADGRD2, ADGRG6, ADGRV1, ADRA1A, ADRB3, AFM, AGPAT4, AKAP6, ALAS1, ALDOC, ALG3, ANKRD36, APC, APOC2, AQP6, ARNT, ARSD, ATF7, B9D2, BCL3, BEGAIN,
BRINP2, BRSK2, BTRC, BZW2, CACNA1B, CALCOCO2, CALD1, CANT1, CAPN11, CAPNS1, CASKIN2, CAT, CBLB, CBLC, CBX2, CCDC33, CCDC92, CCIN, CCNB1IP1, CDH5, CDH8, CDK13, CDX1, CEP162, CHRNA4,
CHRNB2, CIITA, CLCNKB, CNKSR1, CNOT2, COL11A1, COL4A1, COPB2, CORO2B, COX7A2L, CREBL2, CRYBG2, CSTPP1, CYP2A6, CYP2C8, CYP2W1, CYP4F8, DBT, DDR1-DT, DIAPH2-AS1, DISC1, DKFZP434C153, DLG1, DLGAP2, DNAJA4,
DRICH1, EAF2, EFR3B, EIF3E, ENO1, ENTPD2, ENTREP2, ERC2-IT1, ERICH1, ERN2, F11, F2RL3, FAABTP, FAAP24, FAM110D, FAM20B, FAM53B, FBXW7, FEZF2, FGF21, FLT4, FOLH1, FOXJ2, FOXO3, FOXP3,
FUT6, GAD2, GAS1, GCK, GDF9, GNB5, GP1BB, GPR37, GRB10, GRIA3, GTF2A1, GTF3C4, HARS2, HCG4, HCN2, HCP5, HLA-DPA1, HNRNPA1, HOXC13, HOXD1, HOXD9, HR, HSD17B2, HSPH1, IBA57,
IDS, IGHA1, IKBKG, IKZF2, IL22, INPP5K, KCMF1, KCNH4, KCNIP2, KCNJ13, KCNK5, KCNQ4, KIAA0509, KLF17P1, KLF3, KLHL24, KRTAP1-3, KSR1, LAMA1, LAP3, LINC01587, LINC03124, LMAN1, LOC100288594, LOC100294145,
LOC157562, LOC399904, LOC440792, LOC647070, LOC729164, LPAR4, LPIN1, LSM7, MAPK3, MAPK9, MAT1A, MBL1P, MECP2, MED28, MED31, MET, MGC12488, MICALL1, MIP, MKRN3, MLLT1, MLLT10, MNT, MON2, MORN1,
MRPS18B, MT3, MUC8, MYEF2, MYO15A, NCS1, NECTIN1, NEDD4L, NFIC, NIPSNAP3B, NLGN4Y, NOS3, NPFF, NPY4R, NTN3, NTSR1, NUCLEOLIN, NUDT6, OR10H2, OR12D2, PARP16, PDCD1, PDE1B, PDE4D, PDGFA,
PDZD7, PGCKA1, PGM1, PIK3IP1, PKDREJ, PLCB2, PLXND1, PMPCB, PNMA3, PNRC1, POLR2A, POU5F1B, PPP4R4, PREPL, PRX, PTPRU, QTGAL, R3HDM1, RAB11FIP3, RAB35, RALGDS, RARB, RCVRN, RGS12, RGS5,
RHO, RPAIN, RPIA, RPRD2, RUSC1, SAMD14, SBNO2, SCAND2P, SDK2, SEC14L1, SERGEF, SERPINA10, SETD2, SH3BP2, SLC10A2, SLC16A8, SLC25A30, SLC2A4, SLC4A3, SLC4A4, SLC50A1, SLC5A4, SMAD6, SMIM14, SNCA,
SOX18, SOX4, SPATA1, SPR, SQSTM1, SRI, SYCE1L, SYT13, TAAR3P, TCF4, TECR, THAP9, TLX2, TNXB, TONSL, TRIM21, TRIM31, TTC38, TTTY15, TUBGCP4, TULP4, TUT1, UBAP1, UBTD1, ULBP1,
UNC5B, USP6, VAMP8, WFDC8, WIPF2, WNT7A, WRNIP1, WSCD1, XPNPEP2, ZBBX, ZCCHC14, ZFHX2, ZFHX4, ZFP64, ZFTA, ZNF155, ZNF224, ZNF225, ZNF227, ZNF337, ZNF345, ZNF778, ZSCAN2, ZXDB, ZZEF1

Down-regulated or lower (300):
ICOS, GART, DOCK3, EPB41L2, HGFAC, CCDC102B, MBOAT7, SLC12A4, AGTR1, MSX2, CLCN6, AACS, TCEAL1, CRTAM, GPT, GUCA1B, MTERF4, HTR3B, MRM2, H1-4, KIF2C, KIF15, RRP15, SFRP1, SAMD9,
WDFY3, BPESC1, FAM174B, CCDC86, PGP, SMC1A, CEP170, GP9, SCN5A, MIR622, ICAM2, CHMP6, WNT3, TRAIP, HLA-DRB4, H2AC17, OLIG2, ACTR2, ATOSB, IL1RAPL2, LOC100287483, SCNN1D, BSCL2, KPNA2, KRT20,
BIRC5, SGPP1, ZNF516, ZNF157, SKIL, PYY, MCF2, NOVA1, CCL16, RNGTT, BTN2A2, HLA-DPB1, RNF44, RPL7A, GPATCH1, ZFYVE16, NRF1, TUSC2, ARMH3, AGBL2, SBSPON, FAM149A, MRTO4, CDC45, RBM42,
PAXBP1, ZNF202, HCG9, IGHV5-78, ASF1A, SLC17A5, RGS11, NAA11, TEKT2, KRTAP5-9, PSME3IP1, GAD1, SFI1, ECD, COL4A3, ABI2, BORCS8, DDX24, TMEM208, PLAA, ZNF688, XYLB, ARRB1, AMDHD2, PCSK7,
CFAP74, EIF2D, GP2, TMPRSS6, GINS2, ARCN1, ZFP2, BRS3, TMX2, ENOSF1, AURKA, COL5A1, XYLT2, ZMYM6, SLC4A10, ARPC2, DAPK2, KREMEN2, ATP10B, DDX19A, LOC100134713, NCBP1, XBP1, RGS1, ACAN,
KLK15, MCM3, NADK, EYA3, RNF31, BUD31, FSHR, KRT83, MORC1, GPR45, PHKA2, OR11A1, TBX5, PAH, STUB1, RIPPLY3, H3C1, EOGT, DACT1, PFDN1, BMPR1A, MSH2, TRMT44, RPS6, NUCB2,
SIRT3, CAMK4, VIPAS39, TP53TG1, KIR2DS1, RFX3, PTPN14, CYP7B1, RAD51B, NPBWR2, DUX1, HOXB8, DMC1, SLC37A4, BAIAP2L2, MYH6, NUP88, ANKLE2, IFT54, ZNF442, IL1RAPL1, SLC30A9, CTDSP1, EML4, MRPL20,
PAGR1, ZNF350, N4BP3, CYB561D2, HOXA3, SERPINA6, ERBB4, ACTR1B, ASMTL-AS1, TPST2, CLASP1, STAT5B, KLHL9, OR5I1, TDRKH, SCLY, DUS2, TOP3A, GTSE1, IGHG1, TSR3, MYO7A, ITGA2B, PRPF38B, VTN,
MCTP1, TRAPPC3, COL15A1, SLC20A2, CD4, MCMBP, UGDH, GRAP2, PES1, RPS23, C1orf21, PAXIP1, ALOXE3, KLHL7, CD101, FRAT1, CFAP68, JUN, SETD6, TG, ADCY10, ZG16, PCNP, SYNGR3, TBL1Y,
DLX6, USP1, HOOK2, UTP14A, GNAQ, CMKLR2, CTSF, STXBP6, KRT38, KLF15, USP27X, FAM168B, C7, CYB5B, RBM12, ITGAE, ERCC3, RECQL5, PRDM16, IL12A, DHX57, OSTM1, POU3F3, PITPNM3, TECPR2,
GRIN2D, MYO1A, TFE3, TRIP11, TYW1, TXNDC9, PCBP1, PTPN21, CBX5, SCN7A, PSMC5, MRPS16, BUB1, CENPF, H2AX, EMILIN2, INPP5D, ARHGEF4, GP5, SAP130, LOC51145, SMIM2, TADA2A, NAT2, LOC100093698,
ITPK1, ARL3, TRIM15, C6orf120, NCR1, AGO1, CD53, CD28, CYLC1, SLC9A8, PTPRJ, SPAG7, DHX35, OPRM1, RWDD2B, CDKL5, COL8A1, CERNA1, NPFFR1, RS1, OCEL1, RAPSN, NME6, ZNF174, GPR17

Gene list: MERTK knockdown 96h PC3
